Organism: Homo sapiens
Source: Enrichr library LINCS L1000 Chem Pert
Set type: genes differentially expressed after treatment with a drug or compound
Resource: https://clue.io/

Up-regulated or higher (108):
ABCG1 ABHD4 ADAM28 AREG ARL4C ASPN ASS1 BCL11A CA2 CD9 CDC25B CDKN1A CDKN1C CEBPA CHN1 CHN2 CLIC5 COL10A1 COQ8A CSF1R DDX3Y DEPTOR DUSP6 EBP EFNA1
EIF1AY ETV1 F13A1 F2RL1 FABP4 FADS1 FADS2 FDFT1 FDPS FGFR2 FRY GABARAPL1 GAS6 GDF15 GDPD5 GHR GLRX GPNMB GRB7 GREM1 GUCY1A1 GULP1 HECA HLA-DRA HMGA2
HMGCR HMGCS1 HOMER3 INSIG1 IRS2 KDM5D KLHL21 LDLR LPAR2 LPAR6 MAF MAFB MAFF MAP4K4 MEF2C MIR22HG MKNK1 MME MMP7 MNDA MS4A4A N4BP2L1 NAV2 NEU1 NPC1
NPC2 NT5E NUPR1 OSBPL3 PCCA PDE9A PLAGL1 PLEKHA5 PRKCQ PROM1 PSPH RALGDS RETREG1 RGCC RNASE6 RUNX1 SCD SELENOP SPAG4 SPON2 ST6GAL1 ST6GALNAC2 SYNE3 TFEC TFPI
TMEM97 TPP1 TRIM2 VCAN WIPI1 YPEL5 ZFP36L2 ZNF331

Down-regulated or lower (85):
LIG1, ITM2A, SPC25, BNIP3, CENPU, TYMS, ARPP19, MYBL2, IDE, LRRN3, CLU, IFIT1, ZWINT, IGFBP5, GINS2, IFRD2, PGK1, AKR1C2, TCN1, BLM, CYP1B1, MLLT11, KCNJ16, EIF5A, SFN,
RAD51, BAG2, EZH2, SERPINB3, AK4, AKR1B10, RHOB, CCNA2, NCAPG, ALDH3A1, DTL, RANBP1, ENO1, ANP32E, MCM3, POLE2, MYCBP, RFC2, GATM, FANCI, TNC, TUBB2B, CDC42, SERBP1, MARCKS,
PGAM1, MARCKSL1, PLOD2, CXCL12, GSTM3, CD24, MATN2, CBR3, PCLAF, RRM2, PPAT, BEX1, SPP1, PSIP1, PAICS, NUSAP1, PRDX1, ID1, YWHAE, COL5A1, SHCBP1, TFAM, MYBL1, KRT7, RPL38,
VOPP1, SLPI, ATP1B1, CDC6, PCNA, TAGLN, KIF23, FBXO11, LGALS3BP, SMC1A

Gene set: LJP006 HS578T 24H-MK-2206-10
